Gene list: CPC014 HT29 6H-gefitinib-10.0
Species: Homo sapiens
Database: Enrichr library LINCS L1000 Chem Pert
Set type: genes differentially expressed after treatment with a drug or compound
Resource: https://clue.io/

Up-regulated or higher (9):
- ADH5 (alcohol dehydrogenase 5 (class III), chi polypeptide)
- C2CD5 (C2 calcium dependent domain containing 5)
- CCNC (cyclin C)
- IDUA (alpha-L-iduronidase)
- NUS1P3 (NUS1 pseudogene 3)
- PPP1R14B (protein phosphatase 1 regulatory inhibitor subunit 14B)
- RECK (reversion inducing cysteine rich protein with kazal motifs)
- TRIM13 (tripartite motif containing 13)
- ZNF148 (zinc finger protein 148)

Down-regulated or lower (3):
AURKA, SH3BP5, LPGAT1
